Fostamatinib (disodium hexahydrate)_LoVo
Homo sapiens, Harmonizome dataset Tahoe Therapeutics Tahoe 100M Perturbation Atlas

Fostamatinib (disodium hexahydrate) perturbation in LoVo cell line (Tahoe Therapeutics)

Set type: drug perturbation
Association: gene-drug perturbation associations by differential expression of gene following drug perturbation
Measurement: gene expression by RNA-seq

Increased expression (100):
- PTMA (prothymosin alpha)
- HSP90B1 (heat shock protein 90 beta family member 1)
- PTPRR (protein tyrosine phosphatase receptor type R)
- GPRC5A (G protein-coupled receptor class C group 5 member A)
- EPS8 (EGFR pathway substrate 8, signaling adaptor)
- RPS12 (ribosomal protein S12)
- RPS6 (ribosomal protein S6)
- PRELID2 (PRELI domain containing 2)
- NPM1 (nucleophosmin 1)
- RPLP1 (ribosomal protein lateral stalk subunit P1)
- RPS8 (ribosomal protein S8)
- PDE4D (phosphodiesterase 4D)
- P4HA1 (prolyl 4-hydroxylase subunit alpha 1)
- RPS3 (ribosomal protein S3)
- RPS19 (ribosomal protein S19)
- KCNK1 (potassium two pore domain channel subfamily K member 1)
- NAP1L1 (nucleosome assembly protein 1 like 1)
- HSPA5 (heat shock protein family A (Hsp70) member 5)
- PABPC1 (poly(A) binding protein cytoplasmic 1)
- PLAC8 (placenta associated 8)
- ITGA2 (integrin subunit alpha 2)
- EREG (epiregulin)
- PPARG (peroxisome proliferator activated receptor gamma)
- RPL4 (ribosomal protein L4)
- ZNF292 (zinc finger protein 292)
- RPL37A (ribosomal protein L37a)
- ESYT2 (extended synaptotagmin 2)
- RPL34 (ribosomal protein L34)
- CALB1 (calbindin 1)
- FOXO1 (forkhead box O1)
- MDM2 (MDM2 proto-oncogene)
- RPS17 (ribosomal protein S17)
- RPS2 (ribosomal protein S2)
- RPS6KA5 (ribosomal protein S6 kinase A5)
- EIF1 (eukaryotic translation initiation factor 1)
- RPL26 (ribosomal protein L26)
- PPP2R2A (protein phosphatase 2 regulatory subunit Balpha)
- RNF145 (ring finger protein 145)
- PAG1 (phosphoprotein membrane anchor with glycosphingolipid microdomains 1)
- PGK1 (phosphoglycerate kinase 1)
- CSTPP1 (centriolar satellite-associated tubulin polyglutamylase complex regulator 1)
- ACTG1 (actin gamma 1)
- KMT2C (lysine methyltransferase 2C)
- RPS27A (ribosomal protein S27a)
- PNISR (PNN interacting serine and arginine rich protein)
- HSPD1 (heat shock protein family D (Hsp60) member 1)
- SLCO1B3 (solute carrier organic anion transporter family member 1B3)
- KTN1 (kinectin 1)
- TPT1 (tumor protein, translationally-controlled 1)
- ELF3 (E74 like ETS transcription factor 3)
- FRMD5 (FERM domain containing 5)
- AP3B1 (adaptor related protein complex 3 subunit beta 1)
- NFIA (nuclear factor I A)
- PDE8A (phosphodiesterase 8A)
- ABHD17C (abhydrolase domain containing 17C, depalmitoylase)
- MED13L (mediator complex subunit 13L)
- USP3 (ubiquitin specific peptidase 3)
- UACA (uveal autoantigen with coiled-coil domains and ankyrin repeats)
- RPL12 (ribosomal protein L12)
- FAM13A (family with sequence similarity 13 member A)
- ENO1 (enolase 1)
- RACK1 (receptor for activated C kinase 1)
- RPLP0 (ribosomal protein lateral stalk subunit P0)
- AUTS2 (activator of transcription and developmental regulator AUTS2)
- MYO6 (myosin VI)
- JMJD1C (jumonji domain containing 1C)
- RPL18 (ribosomal protein L18)
- IGF2BP2 (insulin like growth factor 2 mRNA binding protein 2)
- LGR5 (leucine rich repeat containing G protein-coupled receptor 5)
- RPL11 (ribosomal protein L11)
- ANKIB1 (ankyrin repeat and IBR domain containing 1)
- MKI67 (marker of proliferation Ki-67)
- NUCKS1 (nuclear casein kinase and cyclin dependent kinase substrate 1)
- CDC42SE2 (CDC42 small effector 2)
- MXI1 (MAX interactor 1, dimerization protein)
- NIPBL (NIPBL cohesin loading factor)
- KLF5 (KLF transcription factor 5)
- SERPINE2 (serpin family E member 2)
- TMSB10 (thymosin beta 10)
- CD2AP (CD2 associated protein)
- WWC1 (WW and C2 domain containing 1)
- RPL32 (ribosomal protein L32)
- OGA (O-GlcNAcase)
- RPS23 (ribosomal protein S23)
- ERO1A (endoplasmic reticulum oxidoreductase 1 alpha)
- UGT1A6 (UDP glucuronosyltransferase family 1 member A6)
- YBX3 (Y-box binding protein 3)
- SMCHD1 (structural maintenance of chromosomes flexible hinge domain containing 1)
- YWHAZ (tyrosine 3-monooxygenase/tryptophan 5-monooxygenase activation protein zeta)
- HSP90AB1 (heat shock protein 90 alpha family class B member 1)
- PPFIBP1 (PPFIB scaffold protein 1)
- PTBP3 (polypyrimidine tract binding protein 3)
- LIMA1 (LIM domain and actin binding 1)
- PRRC2C (proline rich coiled-coil 2C)
- GOLGA4 (golgin A4)
- KIF5B (kinesin family member 5B)
- TCF12 (transcription factor 12)
- CDK19 (cyclin dependent kinase 19)
- TAF1D (TATA-box binding protein associated factor, RNA polymerase I subunit D)
- RPL17-C18orf32 (RPL17-C18orf32 readthrough)

Decreased expression (100):
LMO7, ARIH1, SLC7A11, CD55, MYO1E, ZC3HAV1, SLCO1B3-SLCO1B7, TJP1, PTPRB, IARS1, OXSR1, RAB7A, PPP3CA, CATSPERB, PHLDA1, SLC38A2, EGR1, SP100, ZSWIM6, PDLIM5, CYSTM1, RIMKLB, UBAP2, MPRIP, MX1,
RIGI, LOC112694756, CTBP2, MARCHF3, SQSTM1, WARS1, PDXDC1, SRRM2, BRD2, NLRP1, TBC1D8, EEF2, INTS6, FAT1, MYOF, POTEF, UBE2H, TC2N, CNOT1, CLDN4, PLSCR1, SND1, LAMA4, FBXO11, CEMIP,
ATP10B, RNF213, NEDD4L, HNRNPC, MTHFD1L, SLC12A2, SLC7A1, NCOA7, B4GALNT3, LARP1B, MYO5B, SFPQ, NT5C2, MICAL2, SPON1, AP1G1, INO80, ATF6, LOC102724023, RABGEF1, SPTBN1, ADIPOR2, PIP5K1B, GNB1, PSEN1,
P3H2, NABP1, AHCYL2, PITPNB, MACC1, MX2, SLC7A5, SPINK13, TNRC18, C6orf62, TRIM69, HNRNPA2B1, NDEL1, VCL, DIAPH1, IRF1, GATAD2A, MORF4L2, EEF1G, NLRC5, ZNF207, LRPPRC, ARF4, CCDC138, SYNJ2
